Gene list: CPC020 MCF7 24H-BRD-A93393712-10.0
Species: Homo sapiens
Database: Enrichr library LINCS L1000 Chem Pert
Set type: genes differentially expressed after treatment with a drug or compound
Resource: https://clue.io/

Up-regulated or higher (19):
AASS, ADRA1A, ALDOB, ANGEL2, APEH, BNC2, C6orf62, CDHR1, EDEM3, ERGIC3, HRC, IL16, IL21R, KDELR2, NRG1, PMM2, PTK2B, SHTN1, SYNGR3

Down-regulated or lower (24):
CSGALNACT2, NET1, EML3, CD24, HFE, ALDOB, GNB1L, CD80, DNAJC4, RAB3GAP1, ZNF132, ALPG, STAT5B, WIPF2, KCNJ16, ARRB2, DUSP3, AOX1, ATP6V1D, BABAM2, OAZ2, DNAJA2, ERBIN, RASA1
